Set: CPC012 A549 6H-BRD-K26818574-10.0
Species: Homo sapiens
Database: Enrichr library LINCS L1000 Chem Pert
Set type: genes differentially expressed after treatment with a drug or compound
Resource: https://clue.io/

Up-regulated or higher (62):
ABCA4, ABL1, ACAA2, ACSF2, ACVR1, AIF1, AKR1A1, ANO10, APOC4, ARHGAP19, ARHGAP22, ARHGAP28, ARRB2, ATG12, ATP6V0A2, ATP6V0C, ATP9A, BDH2, BIRC2, CA12, CCKBR, CCNC, CDK4, CEP170, CEP57,
CEP76, CGREF1, CH25H, CIZ1, CLTA, COL1A1, COPZ1, CPD, CRISP3, DENR, DSG2, EHMT1, EP400, ERAP1, FLJ42627, FOXG1, FTSJ1, GHR, GNL3L, GRN, GTF2H3, GUCY1B1, GUCY1B2, HSPA8, L1CAM,
NAXD, NKAPD1, NOTCH1, NUP93, PSMF1, PTK2B, SIRT3, TLCD3A, TOP2A, TSPOAP1, ZC3H7B, ZNF148

Down-regulated or lower (43):
- NRP1 (neuropilin 1)
- PHC1 (polyhomeotic homolog 1)
- SGCB (sarcoglycan beta)
- BLTP2 (bridge-like lipid transfer protein family member 2)
- DTX2 (deltex E3 ubiquitin ligase 2)
- COPS8 (COP9 signalosome subunit 8)
- ARID5B (AT-rich interaction domain 5B)
- YIPF1 (Yip1 domain family member 1)
- GNA15 (G protein subunit alpha 15)
- C5 (complement C5)
- LYRM1 (LYR motif containing 1)
- PPP1R15A (protein phosphatase 1 regulatory subunit 15A)
- NQO2 (N-ribosyldihydronicotinamide:quinone dehydrogenase 2)
- HSPH1 (heat shock protein family H (Hsp110) member 1)
- IL16 (interleukin 16)
- TCF12 (transcription factor 12)
- NAV2 (neuron navigator 2)
- CCDC33 (coiled-coil domain containing 33)
- PKLR (pyruvate kinase L/R)
- CACNA1I (calcium voltage-gated channel subunit alpha1 I)
- IDS (iduronate 2-sulfatase)
- ZNF79 (zinc finger protein 79)
- MELK (maternal embryonic leucine zipper kinase)
- ADGRB2 (adhesion G protein-coupled receptor B2)
- NIT1 (nitrilase 1)
- ZNHIT3 (zinc finger HIT-type containing 3)
- ZNF862 (zinc finger protein 862)
- QTGAL (queuosine-tRNA galactosyltransferase)
- AURKA (aurora kinase A)
- ASF1A (anti-silencing function 1A histone chaperone)
- DPF2 (double PHD fingers 2)
- DICER1 (dicer 1, ribonuclease III)
- CCDC40 (coiled-coil domain 40 molecular ruler complex subunit)
- PTPN21 (protein tyrosine phosphatase non-receptor type 21)
- ID2 (inhibitor of DNA binding 2)
- APAF1 (apoptotic peptidase activating factor 1)
- SMYD3 (SET and MYND domain containing 3)
- ZNF783 (zinc finger protein 783)
- PPP2R5D (protein phosphatase 2 regulatory subunit B'delta)
- CRYGC (crystallin gamma C)
- ZNHIT2 (zinc finger HIT-type containing 2)
- AK2 (adenylate kinase 2)
- ZNHIT6 (zinc finger HIT-type containing 6)
